Organism: Homo sapiens
Source: Harmonizome dataset Carcinogenome Chemical Perturbation Carcinogenicity Signatures
Set type: small molecule perturbation
Association: gene-small molecule perturbation associations by differential expression of gene following small molecule perturbation
Measurement: gene expression by L1000 assay

Increased expression (31):
- UBQLN2 (ubiquilin 2)
- DYNLT3 (dynein light chain Tctex-type 3)
- CCNF (cyclin F)
- AMDHD2 (amidohydrolase domain containing 2)
- HEBP1 (heme binding protein 1)
- NR1H2 (nuclear receptor subfamily 1 group H member 2)
- E2F2 (E2F transcription factor 2)
- INPP4B (inositol polyphosphate-4-phosphatase type II B)
- PPARG (peroxisome proliferator activated receptor gamma)
- CARMIL1 (capping protein regulator and myosin 1 linker 1)
- HERC6 (HECT and RLD domain containing E3 ubiquitin protein ligase family member 6)
- LYN (LYN proto-oncogene, Src family tyrosine kinase)
- CGRRF1 (cell growth regulator with ring finger domain 1)
- CSK (C-terminal Src kinase)
- NUDT9 (nudix hydrolase 9)
- PPIE (peptidylprolyl isomerase E)
- CCL2 (C-C motif chemokine ligand 2)
- ETS1 (ETS proto-oncogene 1, transcription factor)
- PSMB8 (proteasome 20S subunit beta 8)
- MLLT11 (MLLT11 transcription factor 7 cofactor)
- GATA3 (GATA binding protein 3)
- PEX11A (peroxisomal biogenesis factor 11 alpha)
- ABCC5 (ATP binding cassette subfamily C member 5)
- FZD7 (frizzled class receptor 7)
- CERS4 (ceramide synthase 4)
- TWNK (twinkle mtDNA helicase)
- MAP7 (microtubule associated protein 7)
- ABHD6 (abhydrolase domain containing 6, acylglycerol lipase)
- UBA1 (ubiquitin like modifier activating enzyme 1)
- NOSIP (nitric oxide synthase interacting protein)
- TIMM17B (translocase of inner mitochondrial membrane 17B)

Decreased expression (36):
- LDHD (lactate dehydrogenase D)
- CASP7 (caspase 7)
- PSMB10 (proteasome 20S subunit beta 10)
- NUP93 (nucleoporin 93)
- PECR (peroxisomal trans-2-enoyl-CoA reductase)
- DERA (deoxyribose-phosphate aldolase)
- CCNB2 (cyclin B2)
- EGF (epidermal growth factor)
- CDC20 (cell division cycle 20)
- TSPAN4 (tetraspanin 4)
- COG4 (component of oligomeric golgi complex 4)
- YME1L1 (YME1 like 1 ATPase)
- TCERG1 (transcription elongation regulator 1)
- VAT1 (vesicle amine transport 1)
- MAPK13 (mitogen-activated protein kinase 13)
- HSD17B11 (hydroxysteroid 17-beta dehydrogenase 11)
- TRAP1 (TNF receptor associated protein 1)
- FBXL12 (F-box and leucine rich repeat protein 12)
- YTHDF1 (YTH N6-methyladenosine RNA binding protein F1)
- BLCAP (BLCAP apoptosis inducing factor)
- FGFR4 (fibroblast growth factor receptor 4)
- EIF5 (eukaryotic translation initiation factor 5)
- ABL1 (ABL proto-oncogene 1, non-receptor tyrosine kinase)
- ST6GALNAC2 (ST6 N-acetylgalactosaminide alpha-2,6-sialyltransferase 2)
- TAF2 (TATA-box binding protein associated factor 2)
- GDF15 (growth differentiation factor 15)
- PSRC1 (proline and serine rich coiled-coil 1)
- UBE3C (ubiquitin protein ligase E3C)
- ZMIZ1 (zinc finger MIZ-type containing 1)
- APIP (APAF1 interacting protein)
- CDKN1B (cyclin dependent kinase inhibitor 1B)
- CCNB1 (cyclin B1)
- RPS5 (ribosomal protein S5)
- FAIM (Fas apoptotic inhibitory molecule)
- TXNRD1 (thioredoxin reductase 1)
- PCNA (proliferating cell nuclear antigen)

Gene list: CRCGN012_HEPG2_24H:P20
diallyl phthalate 19.7 um perturbation at 24 h in HEPG2 (Carcinogenome)
